Organism: Homo sapiens
Source: Harmonizome dataset LINCS L1000 CMAP Signatures of Differentially Expressed Genes for Small Molecules
Set type: small molecule perturbation
Association: gene-small molecule associations by differential expression of gene following small molecule perturbation
Measurement: gene expression by L1000 assay

Increased expression (132):
- 1060P11.3
- ADM (adrenomedullin)
- ALDH1A3 (aldehyde dehydrogenase 1 family member A3)
- ANXA1 (annexin A1)
- APOBEC3B (apolipoprotein B mRNA editing enzyme catalytic subunit 3B)
- ARHGAP29 (Rho GTPase activating protein 29)
- ASNS (asparagine synthetase (glutamine-hydrolyzing))
- ATF3 (activating transcription factor 3)
- ATF4 (activating transcription factor 4)
- AVPI1 (arginine vasopressin induced 1)
- BHLHE40 (basic helix-loop-helix family member e40)
- BTG1 (BTG anti-proliferation factor 1)
- CCN1 (cellular communication network factor 1)
- CCNL1 (cyclin L1)
- CEBPB (CCAAT enhancer binding protein beta)
- CEBPD (CCAAT enhancer binding protein delta)
- CFD (complement factor D)
- CHAC1 (ChaC glutathione specific gamma-glutamylcyclotransferase 1)
- CITED2 (Cbp/p300 interacting transactivator with ED-rich tail 2)
- COL9A3 (collagen type IX alpha 3 chain)
- CSTA (cystatin A)
- DDIT3 (DNA damage inducible transcript 3)
- DDIT4 (DNA damage inducible transcript 4)
- DDX42 (DEAD-box helicase 42)
- DEPP1 (DEPP autophagy regulator 1)
- DLK1 (delta like non-canonical Notch ligand 1)
- DNAJB1 (DnaJ heat shock protein family (Hsp40) member B1)
- DUSP1 (dual specificity phosphatase 1)
- DUSP5 (dual specificity phosphatase 5)
- EFNA1 (ephrin A1)
- EGR1 (early growth response 1)
- EGR3 (early growth response 3)
- EIF5A (eukaryotic translation initiation factor 5A)
- EPAS1 (endothelial PAS domain protein 1)
- F3 (coagulation factor III, tissue factor)
- FAM13A (family with sequence similarity 13 member A)
- FHL1 (four and a half LIM domains 1)
- FOS (Fos proto-oncogene, AP-1 transcription factor subunit)
- FOSB (FosB proto-oncogene, AP-1 transcription factor subunit)
- FOSL1 (FOS like 1, AP-1 transcription factor subunit)
- FOSL2 (FOS like 2, AP-1 transcription factor subunit)
- FOXO1 (forkhead box O1)
- FOXO3 (forkhead box O3)
- GABRP (gamma-aminobutyric acid type A receptor subunit pi)
- GADD45A (growth arrest and DNA damage inducible alpha)
- GADD45B (growth arrest and DNA damage inducible beta)
- GATA6 (GATA binding protein 6)
- GEM (GTP binding protein overexpressed in skeletal muscle)
- GLRX (glutaredoxin)
- GNAS (GNAS complex locus)
- H1-0 (H1.0 linker histone)
- H1-2 (H1.2 linker histone, cluster member)
- H2AC6 (H2A clustered histone 6)
- HES1 (hes family bHLH transcription factor 1)
- HILPDA (hypoxia inducible lipid droplet associated)
- HMOX1 (heme oxygenase 1)
- HSPA1A (heat shock protein family A (Hsp70) member 1A)
- HSPA6 (heat shock protein family A (Hsp70) member 6)
- ID2 (inhibitor of DNA binding 2)
- IER2 (immediate early response 2)
- IER3 (immediate early response 3)
- INSIG1 (insulin induced gene 1)
- IRF1 (interferon regulatory factor 1)
- IRS2 (insulin receptor substrate 2)
- ISG20 (interferon stimulated exonuclease gene 20)
- JUN (Jun proto-oncogene, AP-1 transcription factor subunit)
- JUNB (JunB proto-oncogene, AP-1 transcription factor subunit)
- KLF10 (KLF transcription factor 10)
- KLF11 (KLF transcription factor 11)
- KLF2 (KLF transcription factor 2)
- KLF4 (KLF transcription factor 4)
- KLF6 (KLF transcription factor 6)
- KLF9 (KLF transcription factor 9)
- KLK5 (kallikrein related peptidase 5)
- KRT17 (keratin 17)
- LDLR (low density lipoprotein receptor)
- LHFPL6 (LHFPL tetraspan subfamily member 6)
- MAFF (MAF bZIP transcription factor F)
- MAGEA12 (MAGE family member A12)
- MCL1 (MCL1 apoptosis regulator, BCL2 family member)
- MGP (matrix Gla protein)
- MT1X (metallothionein 1X)
- NEBL (nebulette)
- NFIL3 (nuclear factor, interleukin 3 regulated)
- NFKBIA (NFKB inhibitor alpha)
- NLGN4X (neuroligin 4 X-linked)
- NR4A1 (nuclear receptor subfamily 4 group A member 1)
- NR4A2 (nuclear receptor subfamily 4 group A member 2)
- PDE4B (phosphodiesterase 4B)
- PDGFA (platelet derived growth factor subunit A)
- PER1 (period circadian regulator 1)
- PFKFB3 (6-phosphofructo-2-kinase/fructose-2,6-biphosphatase 3)
- PHGDH (phosphoglycerate dehydrogenase)
- PNRC1 (proline rich nuclear receptor coactivator 1)
- PPP1R15A (protein phosphatase 1 regulatory subunit 15A)
- PRKD1 (protein kinase D1)
- RARRES1 (retinoic acid receptor responder 1)
- RELB (RELB proto-oncogene, NF-kB subunit)
- RGS1 (regulator of G protein signaling 1)
- RHOB (ras homolog family member B)
- RRP12 (ribosomal RNA processing 12 homolog)
- S100P (S100 calcium binding protein P)
- SAT1 (spermidine/spermine N1-acetyltransferase 1)
- SFRP1 (secreted frizzled related protein 1)
- SGK1 (serum/glucocorticoid regulated kinase 1)
- SHTN1 (shootin 1)
- SIK1 (salt inducible kinase 1)
- SLC24A3 (solute carrier family 24 member 3)
- SLC2A3 (solute carrier family 2 member 3)
- SLC7A5 (solute carrier family 7 member 5)
- SOCS2 (suppressor of cytokine signaling 2)
- SOX9 (SRY-box transcription factor 9)
- SRSF7 (serine and arginine rich splicing factor 7)
- STAR (steroidogenic acute regulatory protein)
- STC1 (stanniocalcin 1)
- TFAP2C (transcription factor AP-2 gamma)
- TIPARP (TCDD inducible poly(ADP-ribose) polymerase)
- TNFAIP3 (TNF alpha induced protein 3)
- TNFAIP6 (TNF alpha induced protein 6)
- TRIB1 (tribbles pseudokinase 1)
- TRIB3 (tribbles pseudokinase 3)
- TSC22D1 (TSC22 domain family member 1)
- TSC22D3 (TSC22 domain family member 3)
- TUFT1 (tuftelin 1)
- UPP1 (uridine phosphorylase 1)
- VEGFA (vascular endothelial growth factor A)
- VTCN1 (V-set domain containing T cell activation inhibitor 1)
- WSB1 (WD repeat and SOCS box containing 1)
- XBP1 (X-box binding protein 1)
- YPEL5 (yippee like 5)
- ZFP36 (ZFP36 zinc finger CCCH-type)
- ZNF586 (zinc finger protein 586)

Decreased expression (34):
- ACSL5 (acyl-CoA synthetase long chain family member 5)
- ACTA2 (actin alpha 2, smooth muscle)
- B3GNT1
- CA12 (carbonic anhydrase 12)
- CBX3 (chromobox 3)
- CEACAM6 (CEA cell adhesion molecule 6)
- CXCL14 (C-X-C motif chemokine ligand 14)
- DDX3Y (DEAD-box helicase 3 Y-linked)
- ECI2 (enoyl-CoA delta isomerase 2)
- EIF1AY (eukaryotic translation initiation factor 1A Y-linked)
- FASTKD5 (FASTK mitochondrial RNA regulator 5)
- FCGBP (Fc gamma binding protein)
- FERMT1 (FERM domain containing kindlin 1)
- FKBP1B (FKBP prolyl isomerase 1B)
- GNA11 (G protein subunit alpha 11)
- HPGD (15-hydroxyprostaglandin dehydrogenase)
- IQGAP2 (IQ motif containing GTPase activating protein 2)
- LBR (lamin B receptor)
- LPCAT1 (lysophosphatidylcholine acyltransferase 1)
- MTERF3 (mitochondrial transcription termination factor 3)
- NFATC3 (nuclear factor of activated T cells 3)
- PARP1 (poly(ADP-ribose) polymerase 1)
- PCP4 (Purkinje cell protein 4)
- PKIA (cAMP-dependent protein kinase inhibitor alpha)
- PODXL (podocalyxin like)
- PON2 (paraoxonase 2)
- RBP1 (retinol binding protein 1)
- RPA3 (replication protein A3)
- RPS4Y1 (ribosomal protein S4 Y-linked 1)
- SLC75A1 (solute carrier family 75 member 1)
- SORL1 (sortilin related receptor 1)
- THAP12 (THAP domain containing 12)
- TPSAB1 (tryptase alpha/beta 1)
- TPSB2 (tryptase beta 2)

Gene list: BRD-K28296557_Akt inhibitor IV_HT115_6.0_h_10.0_um
